Set: CPC001 VCAP 24H-fit-10.0
Species: Homo sapiens
Database: Enrichr library LINCS L1000 Chem Pert
Set type: genes differentially expressed after treatment with a drug or compound
Resource: https://clue.io/

Up-regulated or higher (24):
DSG2, APOC4, ARHGAP28, DNAJC9, CACYBP, CHRDL1, NAXD, GMNN, CLPX, CDKN2D, EP400, GNB5, ABL1, CBFA2T2, CFAP45, ATP6V0C, CDK2, ETS2, BCS1L, NOTCH1, MSH6, CLCN7, EIF1AX, CA12

Down-regulated or lower (15):
- HSPG2 (heparan sulfate proteoglycan 2)
- COL16A1 (collagen type XVI alpha 1 chain)
- ABHD2 (abhydrolase domain containing 2, acylglycerol lipase)
- DLEC1 (DLEC1 cilia and flagella associated protein)
- TAF6 (TATA-box binding protein associated factor 6)
- PRDM5 (PR/SET domain 5)
- TRAM2 (translocation associated membrane protein 2)
- RRAGA (Ras related GTP binding A)
- ADIPOR2 (adiponectin receptor 2)
- PHC1 (polyhomeotic homolog 1)
- NPAS2 (neuronal PAS domain protein 2)
- IFNA14 (interferon alpha 14)
- EIF2S2 (eukaryotic translation initiation factor 2 subunit beta)
- INPP5D (inositol polyphosphate-5-phosphatase D)
- ABHD5 (abhydrolase domain containing 5, lysophosphatidic acid acyltransferase)
